Organism: Homo sapiens
Source: Enrichr library LINCS L1000 Chem Pert
Set type: genes differentially expressed after treatment with a drug or compound
Resource: https://clue.io/

Up-regulated or higher (75):
- ABI2 (abl interactor 2)
- ABL1 (ABL proto-oncogene 1, non-receptor tyrosine kinase)
- ACSF2 (acyl-CoA synthetase family member 2)
- ACSL5 (acyl-CoA synthetase long chain family member 5)
- ADAM28 (ADAM metallopeptidase domain 28)
- ALDH3A2 (aldehyde dehydrogenase 3 family member A2)
- APOE (apolipoprotein E)
- ARHGAP28 (Rho GTPase activating protein 28)
- ARMH3 (armadillo like helical domain containing 3)
- ATP6V0B (ATPase H+ transporting V0 subunit b)
- B4GALT3 (beta-1,4-galactosyltransferase 3)
- B4GALT7 (beta-1,4-galactosyltransferase 7)
- BATF (basic leucine zipper ATF-like transcription factor)
- BAX (BCL2 associated X, apoptosis regulator)
- BIK (BCL2 interacting killer)
- CA12 (carbonic anhydrase 12)
- CACNA1D (calcium voltage-gated channel subunit alpha1 D)
- CACYBP (calcyclin binding protein)
- CAPN7 (calpain 7)
- CBFA2T2 (CBFA2/RUNX1 partner transcriptional co-repressor 2)
- CCDC22 (CCC complex scaffolding subunit CCDC22)
- CDK2 (cyclin dependent kinase 2)
- CDK4 (cyclin dependent kinase 4)
- CDS2 (CDP-diacylglycerol synthase 2)
- CFAP45 (cilia and flagella associated protein 45)
- CHRDL1 (chordin like 1)
- CIZ1 (CDKN1A interacting zinc finger protein 1)
- CLASP2 (cytoplasmic linker associated protein 2)
- CLCN7 (Cl-/H+ antiporter 7)
- CLPX (caseinolytic mitochondrial matrix peptidase chaperone subunit X)
- CLTA (clathrin light chain A)
- COL1A1 (collagen type I alpha 1 chain)
- CPNE6 (copine 6)
- CR2 (complement C3d receptor 2)
- CRADD (CARD and death domain containing adaptor protein)
- CRAT (carnitine O-acetyltransferase)
- CRISP1 (cysteine rich secretory protein 1)
- CRK (CRK proto-oncogene, adaptor protein)
- DAZAP2 (DAZ associated protein 2)
- DECR2 (2,4-dienoyl-CoA reductase 2)
- DENR (density regulated re-initiation and release factor)
- DLGAP1 (DLG associated protein 1)
- DLGAP4 (DLG associated protein 4)
- DNAJC9 (DnaJ heat shock protein family (Hsp40) member C9)
- DSG2 (desmoglein 2)
- DUSP3 (dual specificity phosphatase 3)
- EIF1AX (eukaryotic translation initiation factor 1A X-linked)
- ELAVL1 (ELAV like RNA binding protein 1)
- EP400 (E1A binding protein p400)
- EYA2 (EYA transcriptional coactivator and phosphatase 2)
- FRS2 (fibroblast growth factor receptor substrate 2)
- GHR (growth hormone receptor)
- GPR12 (G protein-coupled receptor 12)
- HFE (homeostatic iron regulator)
- HUS1 (HUS1 checkpoint clamp component)
- IDUA (alpha-L-iduronidase)
- IRF5 (interferon regulatory factor 5)
- ITIH3 (inter-alpha-trypsin inhibitor heavy chain 3)
- ITPR1 (inositol 1,4,5-trisphosphate receptor type 1)
- KAZALD1 (Kazal type serine peptidase inhibitor domain 1)
- KCNK5 (potassium two pore domain channel subfamily K member 5)
- LST1 (leukocyte specific transcript 1)
- MSH6 (mutS homolog 6)
- NAXD (NAD(P)HX dehydratase)
- NOTCH1 (notch receptor 1)
- PMAIP1 (phorbol-12-myristate-13-acetate-induced protein 1)
- PTK2B (protein tyrosine kinase 2 beta)
- RANBP3 (RAN binding protein 3)
- RPL39L (ribosomal protein L39 like)
- SMC1A (structural maintenance of chromosomes 1A)
- STK10 (serine/threonine kinase 10)
- TLE1 (TLE family member 1, transcriptional corepressor)
- TMEM259 (transmembrane protein 259)
- TRIM13 (tripartite motif containing 13)
- TRIM2 (tripartite motif containing 2)

Down-regulated or lower (55):
ABCA5, ADCY2, AMPD2, AP3D1, AQP1, ARFRP1, ARHGAP25, ASIC2, ASMT, ATP5MJ, ATXN2L, BCL2L1, BEX4, BLOC1S1, CACNA1I, CALU, CATSPERG, CAV1, CD80, CDC14B, CENPS, CEP85, CHD7, CLDN7, CXCR1,
CYP4A11, DCAF8, DDX6, DNAH17, EIF2S2, EPB41L2, EXO5, FBLN2, HADHA, HCG4B, HESX1, HTR3A, ICAM1, IMPG1, LPGAT1, MAP4K5, MTCL1, NOP14-AS1, NOSIP, NRP1, PPIL2, PPP1R14B, REX1BD, SFN, SOX11,
TLE6, TSKU, URI1, XBP1, ZNF862

Gene list: CPC007 HA1E 24H-BRD-K18595892-10.0
